CPC014 PC3 24H-stock1n-27488-10.0
Homo sapiens, Enrichr library LINCS L1000 Chem Pert

Set type: genes differentially expressed after treatment with a drug or compound
Resource: https://clue.io/

Up-regulated or higher (29):
ABCA4, AKT1, ALDH3A2, AP3S2, APOE, BNC2, CAPRIN1, CD81, CDHR1, CDKN2D, DPT, DPYSL3, DTL, GAPDH, HLTF, KDM4A, LYRM1, PLXDC1, PLXNA1, POU5F1P4, PRG4, PTK2B, RFPL2, SLC29A1, SMC1A,
SSTR3, SYNGR3, TMEM258, UBR5

Down-regulated or lower (20):
ABCE1, AFF1, ANAPC5, ATF1, BCLAF1, BNIP3, C2CD2, CAT, CD47, CLN3, CLTB, GINS2, GLP1R, HNRNPH3, IGF2R, NPAS1, NUP133, PIN1, PLCB3, SPAG7
